Organism: Homo sapiens
Source: Enrichr library FANTOM6 lncRNA KD DEGs
Set type: genes differentially expressed after knockdown, knockout, mutation or overexpression of the named gene
Resource: https://fantom.gsc.riken.jp/6/

Up-regulated or higher (185):
ABCA1, ACOX2, ACSS2, ADAMTS7P4, ADGRG1, ADIRF, AGAP11, AGTRAP, AHNAK2, APOC1, AQP1, ARHGAP27, ARHGAP29, ARL2, ARL2-SNX15, ATP6V0E2, B3GNT8, BEX4, BHLHE40, BNC2-AS1, BRI3, C1GALT1C1L, CALHM6, CARD16, CASP1,
CCDC88B, CCN3, CCNA1, CD163L1, CD22, CD9, CDA, CFAP263, CHCHD10, CHRNB1, CHST15, CITED4, CNFN, COSMOC, CPA4, CRABP2, CSTB, CTSF, CTSH, CYB561, CYGB, CYP2S1, DDIT4L, DLK2, DUSP6,
EEF1A2, EPHX2, FAM162A, FBXO44, FGF11, FN3K, FOXQ1, FRZB, FUCA1, GAL, GDAP1, GDF15, GLRX, GMFG, GMPR, GNPDA1, GPX3, GRAMD4, GRINA, GSTO2, GSTZ1, HAGH, HSBP1L1, HSD11B1L, HSD17B14,
HSD3B7, INA, IP6K3, ISYNA1, JUP, KICS2, LAPTM5, LDOC1, LFNG, LGALS9, LGALSL, LINC00839, LPAR3, LRRC37A5P, LRRN4CL, LYPLAL1, MAMDC4, MAP3K9-DT, MAPKAPK5-AS1, MBP, MICOS10-NBL1, MIR3189, MIR4519, MT1E, MT2A,
NETO1-DT, NNMT, NUDT14, OAF, OCEL1, OCIAD2, OGFRL1, ORAI3, PAMR1, PARD6B, PCBD1, PCSK9, PDCD4, PDGFRL, PDPN, PHLDB3, PHYHD1, PIERCE1, PIERCE2, PIP4K2C, PIR, PKD1L2, PLP2, PLPP2, PNMA8A,
PNPLA3, PPL, PSTK, PTGER4, PTGS1, QPRT, RAB11FIP1, RAC2, RASD1, RASL12, RHBDF1, RHBDF2, RHOD, RIN2, RINL, RPL12P12, RPL37, SBNO1-AS1, SCARB1, SEC11C, SEMA3F, SEMA4F, SEZ6L2, SLC14A1, SLC16A5,
SLC16A6, SLC20A1, SLC22A5, SLC29A2, SLC35F2, SLC67A1, SLC6A15, SLC7A14, SLC9A3-OT1, SNCG, SPATA24, SPINT2, SPON2, SPRY1, SRD5A3, SREBF1, SYCE1L, TDRKH, TMEM102, TMEM25, TMEM255B, TNFRSF21, TNFRSF6B, TPD52, TRAM2-AS1,
TSKU, UBALD2, UBE2D4, VAMP5, VWA5A, WNK4, ZBED5-AS1, ZDHHC12-DT, ZMIZ1-AS1, ZP3

Down-regulated or lower (348):
CHRM2, SYT1, KITLG, ZC3H3, SPOCD1, PXN-AS1, KLF12, MRE11, MIR31HG, HHAT, ARL5AP3, MCM3AP, ARHGAP39, MCC, CNN1, SMCR8, COL24A1, WDR4, GLYATL2, SLC25A20, KIRREL3, TRAPPC12, POLR2E, EXTL2, CDH11,
DUBR, POLE, DRC8, XPO6, DPH6, FNDC1, DBNL, OSBPL6, SDCCAG8, EPAS1, TMEM234, NTNG1, DNAJB4, AHSA2P, LOXL1-AS1, UBAC2, KATNAL2, ZDHHC3, ACOT7, USP16, ZDHHC2, PITX1-AS1, BIN3, PID1, TMEM62,
UGGT2, AGFG2, THSD4, DISC1, PNPT1, NUBPL, TTC21B, RALGAPB, SPRTN, SUSD1, PRKG1, CYTH3, GON4L, NDUFAF7, MTMR1, TDRD7, CADPS2, UBE2Q2P1, UBE2E1, SLC18B1, ABCD1, BRCC3, ARHGEF39, MMP17, LAMA2,
ITPK1, CNTLN, NGF-AS1, PDE1A, EMP2, BAG2, UBE2E2, NTM, TBC1D19, ZNF75D, SH3RF1, AKT3, OXTR, ATP1A1-AS1, NEGR1, PMS2P4, FGF1, ARMC1, OPCML, XRRA1, PAPSS2, CRPPA, ATP8B1-AS1, CAMK1D, GPR108,
KCNQ5, PTPRG, RCAN1, ARID4B, BDH1, NFIA, HDAC1, VPS35L, ANK1, ARMH4, SNTG2, CDC5L, MYL9, GPER1, SCN9A, COG5, UTY, FNBP1, MTMR10, PSME4, PFKM, NCAPD3, TTC39C, SPOPL, LOC122539212,
BNC2, PC, WNK3, SLC16A7, LOC100996437, MCAM, CCDC80, MED27, PCDH7, DOP1B, PCGF3-AS1, DPP9, CACNB3, MIR100HG, FILIP1, HIP1, GLIPR1, ANKRD36, RBMS3, HEXB, PPP2R3C, POLR3H, DUSP1, FARS2, ANKFY1,
IVNS1ABP, PTPN21, TEDC1, SMYD3, TTI1, KATNAL1, FKBP14, NCALD, GBP2, SLC9A9, MYO18A, KYAT1, LIN7A, SOX6, BCKDHA, ZDHHC13, ENOX2, THTPA, SH3YL1, ANKRD11, SMAP2, ID4, VEPH1, PCNT, MZF1,
FANCM, HEATR5B, ACTC1, SCMH1, NSUN6, ST7-OT3, USP45, ADCY9, CDK5RAP2, CD274, ZNF184, AP4M1, DIP2A, TGFBR3, CCBE1, HPSE2, STAG3L1, PLPP4, WDR70, RORA, CHM, ANGPT1, MUS81, ENOX1, HOXC4,
ENAH, KCNE4, SLIT2, PTPN13, DHX35, EWSR1, RAB11FIP3, ST7-OT4, FARP1, CTBP1, FAT4, SIPA1L3, OGG1, SIPA1L1, APBA1, CAMK2D, NUP153, CCDC183-AS1, SYTL4, NLGN4Y, STK39, UBL3, D2HGDH, PSMA3-AS1, ARHGAP19-SLIT1,
DST, SAMD9L, HSPG2, PRKN, CDH4, AP1B1, ARL15, ARHGAP19, FBN1, TBX15, ANK2, IKZF2, TIMP2, FOXRED2, JAK1, SLC25A21, NF2, LINC00654, SLIT3, MECOM, DOCK4, CDH13, HUWE1, SLC60A2, MED13L,
C14orf132, ANKRD13A, MACROD1, MASTL, PARAIL, TMEM47, INSYN2B, PEAK1, NUP205, IL1RAP, SLC4A7, EIPR1, LINC02593, ENTPD1-AS1, FTX, ALCAM, CXCL8, ARG2, UNC13B, APCDD1L, SCUBE3, LITATS1, KCNT2, CENPU, SLC36A1,
YES1, CAPZB, CCDC14, FN1, LOC105376156, UCP2, NDOR1, ADAMTSL1, ERRFI1, MARCHF8, MIR99AHG, MSRB3, TLE4, HECW2, HDAC8, FMN2, REXO5, PRDM5, DYNC2H1, TMEM131L, ID3, MACROD2, TRPC4, CPQ, ACAP3,
PHF20L1, AACS, DLEU2, XYLT1, ZNF718, CPPED1, SUGP2, CENPK, COL4A5, NARS2, SFSWAP, ATP2B4, TMTC3, TENM2, ABCC9, NUP50-DT, ACOT11, HBS1L, MTCL3, TATDN1, KCNMA1, ITPR2, QTGAL, MAGI1, CCDST,
ARL13B, PDLIM7, STK32B, STN1, CASK, STIM1, TNS1, SMG6, GMDS, TMEM200B, GPC6, IQCK, SLC27A1, HGF, SH3RF3, NDUFAF3, LNX2, ALMS1, CDK19, LPCAT2, DIRAS3, AHI1, ZNF239

Set: RP11-422J8.1-ASO_G0233621_01-DEGs
